Set: Dot1l_DELETION_GDS4295_426_mouse_AF9 - Mixed Lineage Leukemia (MLL) cells - 3 days
Species: Mus musculus (genes given as human orthologs)
Database: Harmonizome dataset GEO Signatures of Differentially Expressed Genes for Gene Perturbations
Study: GDS4295
Link: http://www.ncbi.nlm.nih.gov/geo/query/acc.cgi?acc=GDS4295
Set type: gene perturbation
Association: gene-gene associations by differential expression of gene A following perturbation of gene B
Measurement: gene expression by microarray

Increased expression (233):
ALOXE3, FSTL1, TACSTD2, TTC1, DCP1B, NAA20, KMT2B, MRPL46, GNB3, TRMT112, ZNF471, NTSR2, INTS12, DONSON, GFPT1, PRKAR1A, FCN1, RECK, PIP4K2B, EPB41L4A, TMEM128, HEMGN, ANKRD49, ZNF384, MARCKSL1,
SYTL2, BIVM, DDX4, STAT4, AHRR, SKA1, HOXA1, ANXA1, PRRG1, TMEM45B, H4C9, DNMT3L, PPP4C, PSMG4, GGN, IGSF9, GALNT15, FMNL3, TBC1D21, STRAP, FILIP1L, TMEM217, BTBD17, SERPINA9, GLRX3,
SH2D2A, DNASE2B, QPCT, PIK3R6, B3GALT1, TM7SF2, RAI2, FUT9, MRTFA, POLE, GTF3C3, LRP1, SLC35E2B, TMEM98, DDX19A, DPAGT1, BLVRA, SLC16A3, PLAC8L1, CERS2, ALX1, CAVIN4, ANAPC2, KNG1, SLC22A1,
SNAPC5, NDUFAF5, CCNE2, SKI, CFAP210, PILRB, NLRP3, ZNF43, EIF4E3, ZFYVE26, DCLRE1B, RHAG, BCAN, H3C15, STK10, RAB20, ERCC6L, KCNE3, LY96, FOS, LMO1, MITD1, ALDH3B1, GAMT, SUCNR1,
PIP5K1B, MTCL3, ZBTB11, ZNF341, ANAPC5, TRNAU1AP, ODAD4, GUSB, RELA, ATF3, B3GNT3, GOLGA5, AKAP8L, PIK3R3, FOXB1, AMPD3, ADAM9, ANKRD52, ANXA11, DAG1, SQOR, KSR1, CRYGN, EEA1, DSE,
PHF23, PLCH1, IFT70A, SLC9B2, ALDH5A1, B3GNT7, FSHB, CAST, CACNG7, PARP3, TRAPPC1, FBXL6, ABITRAM, BTLA, B9D2, POLR1G, KLF4, TRIM21, CHORDC1, BPNT1, PXK, PLAT, SLC10A1, EBP, MDM2,
CHI3L1, NUP88, NFAM1, PCDH9, PARP9, PROS1, PDHX, KLHL9, MED30, RIN2, TTLL10, VPS37B, SCO2, PSMD13, GABRA3, PROB1, TMEM54, CLASP1, FHL1, SNX7, SHF, WDPCP, TTL, TEKT1, AIF1,
CD180, VPS52, IRAK3, PSAPL1, SGPL1, LILRB3, STAG3, FKBP1B, SLC22A6, IPO9, RASGRP4, F2R, FLNA, RABEPK, PANX1, SP6, CLEC10A, MAP3K8, ADAM18, S100A4, IL5, FKBP15, SPRR1A, NAIP, GPR84,
MMP12, TRARG1, GSTK1, ADH4, RPS6KA4, LTF, CCDC88B, PAK2, AFAP1L2, COG6, OR52A1, ELMO3, ASPRV1, ATG5, MTRR, MVB12B, PLEK, GPLD1, SVBP, POU3F3, TIPE1, RGS13, ADAMTS18, CNR2, OLFM4,
AP2S1, FBXL8, EVPL, GPR183, GSK3B, CAPN2, TMEM144, CAMP

Decreased expression (243):
RASGRF2, DDN, WDR18, POU5F1, TUBD1, OAS3, SLC16A11, ARFGEF3, KIAA0753, ZBTB16, GBP6, MTMR9, SGO2, COL22A1, SLC12A2, GJD2, FAM229B, POLQ, CDAN1, CFLAR, SLC27A2, KLK8, NCK2, PRKCG, CLCA1,
PAQR8, ANG, DSCAML1, SANBR, HOXA3, NMI, SPSB4, DNALI1, HLA-DMB, PHLPP1, MB21D2, TPSG1, TYW5, CELF2, SCN8A, CLIC5, PNPT1, EIF4EBP1, GDPD1, SMNDC1, PRRG4, SLCO5A1, PTPRN, SGO1, ENPP2,
DNAJC8, PADI2, ATP23, CD34, ANO4, TRIP4, DISP1, MDN1, XAF1, UBE4B, PLPPR1, OCLN, TLCD2, PLEKHA7, NGLY1, ARMCX1, PEF1, CHRNB1, MMP17, LYSMD4, SNED1, TP53I11, RASGEF1B, SHC4, SRXN1,
PLCE1, IGDCC4, TNFRSF12A, INPP4B, ANAPC10, UPP2, ARAP2, SPNS2, WWP2, SIRAL1, FNDC9, PRPS1L1, RNF111, ENO2, SOAT2, RBPMS2, NUBPL, DOCK2, MYOCD, MPV17L, LYZL6, SEC11C, RNF11, SST, IL12A,
IGSF23, IGFBP5, MAST2, NEK7, BPTF, PHC3, TMEM81, C1QTNF1, SIRT5, HYCC2, SH2D6, PPIL6, CSRNP2, ABCG1, ACSS2, ZNF280B, CORO2B, CNPY4, MMP2, PATJ, LGALSL, ENTPD7, ALPP, CANX, MAMDC2,
PDZD9, VASH1, MPLKIP, TMIE, CBY1, KIF1B, IL18R1, CERK, ITPR1, RPUSD4, CSN2, SH3BP2, POLG2, SOWAHA, MYOG, BRMS1, RAB38, EPS8L2, GNA12, UPK3BL1, SOX6, ADRA2C, GOLM2, CHRNA5, KHNYN,
RABEP1, PEG10, P3H4, ATP2B4, FUT7, TIMP3, P2RY13, CRYBB3, FAM170B, FCF1, PRDM5, CCDC14, HSPA1L, QSOX2, ROCK1, WDR11, LEF1, DUSP28, GRID2IP, ATXN7L3B, COL19A1, IRGC, NEB, PPIG, FRZB,
SLC25A23, TNN, FILIP1, SFRP2, HAO1, PCMTD2, NPAS2, PRPS2, HINT3, ZNF358, TMOD3, EFCAB7, LANCL2, DAND5, CHCHD6, MYO1A, DNAJC24, AFF3, TEKT2, ARRDC1, LYRM1, CASP7, PTK7, ZP2, RALYL,
SEMA4B, KIF14, LRRC58, SLC12A8, PRSS54, MUC20, CUEDC1, PLEKHA4, CCDC172, CCND1, PLS1, RNGTT, DCT, IRF6, CUBN, TMEM171, CDR2L, CRKL, RDM1, MRC1, GABPA, GLCE, GPR155, DUS1L, RHOBTB1,
LOX, PARD6B, H3C8, COL9A3, GJA1, PCSK9, C1QL1, USP39, PER1, IQGAP3, COBLL1, NEU3, CHRNG, NEUROG3, FADS1, FBXO41, ERCC5, RASSF10
